Set: BRD-K38972344
Species: Homo sapiens
Database: Harmonizome dataset LINCS L1000 CMAP Chemical Perturbation Consensus Signatures
Set type: small molecule perturbation
Association: gene-small molecule associations by differential expression of gene following small molecule perturbation
Measurement: gene expression by L1000 assay

Increased expression (383):
SARS2, DOHH, PARL, VARS1, PTGES2, RFC2, MUC6, ZNF787, LSR, MDFI, E2F4, MSL1, CSK, MYO15A, LIG1, POLR2E, ZBTB48, PKP3, BBC3, OGFR, C1orf216, MMP14, B4GALT7, MTG1, TBCB,
TMED9, SYMPK, MECR, EPS8L2, MEST, DAPK3, SFI1, PNKP, HSPBP1, GPX1, RPS6KA4, ARMC6, RANBP3, GPRIN2, HRAS, PSMD3, FBL, RNPEPL1, ZNF205, MGAT1, TSSC4, SIRT6, CBLC, LILRA3, GET1,
TOP6BL, NDST1, SNRPA, VAPB, HGH1, ARL6IP4, ATAD3A, RECQL5, UNC93B1, TOMM40, AARSD1, PPAN, ZNF444, QTRT1, FASTKD4, POLD2, NFKBIL1, PGLS, ZNHIT2, TINF2, ABCB8, CCND1, DNAJC11, GFUS, USF2,
OPLAH, ZNF146, THAP3, MRM1, THOP1, GIPC1, LMNB2, COG4, SLC22A17, RANGAP1, PVR, JMJD7, PPP2R1A, RBM42, CCS, TWF2, MAPK11, C1orf159, TELO2, ACP2, ARF5, RPL36, NDUFV1, IER3, TMEM161A,
MYBPC3, CCDC9, KAT5, FDXR, EPHA1, ZNF16, CYP2C18, PIEZO1, SLC8A2, MAP2K2, BTBD2, FASTK, COA7, LRFN4, FXYD2, PCDHB6, FAAP100, POMC, RNF126, SLC12A4, MLST8, CDC34, NOTCH1, NT5C, FUT6,
PAK4, CDK10, PUS1, RRP1, YJU2, PYCR3, MBD3, ASH2L, BRMS1, FSHB, ADA, WDR18, ARHGAP44, BARX2, POLD1, CCDC85B, U2AF1, PLPPR3, FIBP, RIC8A, SMARCB1, DTX2, A4GALT, TMED3, GH2,
SLC6A11, VRTN, SLFN12, LRRN2, FUT3, FUT2, RNF25, LHX1, FAM32A, EGLN2, PNMA8A, CLSTN3, BABAM1, ARFRP1, UBXN6, GNAO1, B4GALT2, TMED1, LRFN3, CCHCR1, PRPF19, TOR4A, RNF31, ECSIT, TNF,
SGTA, WNT4, MRPL4, TCTN2, PPP6R2, GTF2H4, TXNRD2, ISOC2, RASAL1, PICK1, SDK2, EPN1, TRPV6, BCAS4, ATP5F1D, RHBDD3, EIF2B5, SIX5, WHR1, DHX34, DMAC2, CPSF1, BCS1L, EVPL, CORO1B,
HACL2, POLL, NLE1, VPS51, PRL, ABR, MZT2A, CIC, VPREB3, GSDMD, EVA1B, ERCC1, RRM1, MYO19, PKN1, ZNF507, DDX56, KCTD17, ZNF219, CLUH, RPP38, DDX54, ARHGEF1, ZFP36L1, ZNF33B,
DEAF1, ERBB4, PPCDC, BASP1, VSNL1, NDUFS7, LRRC61, NXPH3, ACOT11, ERCC2, MCRS1, SIPA1, SSNA1, CHERP, PTDSS2, ARHGAP35, GABRA1, SLC1A2, GPR162, COX10, TBC1D22A, CACTIN, TCOF1, HROB, PATZ1,
ZNF646, TOLLIP, AP1G2, SLC12A9, JAG2, BMP7, FPGS, CAPN1, PRKAR1B, SH2D2A, FAM174C, SCNN1D, CHD8, PRMT1, BIK, IL1RN, AMBRA1, DKK3, SLC7A10, RAC3, ADCY8, KRT6A, SMARCE1, ACTR1B, MAN2B1,
LPP, NCAPH2, LIPF, ZFTRAF1, URM1, INTS5, RCC1L, SPOUT1, TUBA8, CTIF, SCMH1, DCTN2, MVD, TNNT1, KRI1, NETO2, ZNF282, SLC25A11, ARHGEF16, IFITM3, S100G, CYBC1, FBXL6, GSTP1, TRAPPC9,
KRT36, RNF126P1, GTPBP3, RHOD, MYL10, TGM1, PAFAH1B3, NABP2, NAT9, SMG5, MYBL2, TIMM13, SCRIB, MT1E, TMEM147, SCARB1, GIT1, CFAP410, CAPNS1, KAT2A, RUVBL2, CSH1, DAXX, CHRNB2, MRPL12,
SLC25A10, KCNE2, LIPE, MOSPD3, GH1, CARTPT, B9D2, LMTK1, EIF3K, RAB3A, YWHAE, KLF6, GHRHR, KCNK5, LZTR1, ATP2B2, LRRC47, PLD2, ETHE1, LSM7, SPRR2B, CLUHP3, TRAPPC14, ZNF768, KLC2,
POLG, BOP1, BCL2L2, USP13, TMEM94, SNPH, CERS4, PTAFR, MRPS27, RGCC, IGFALS, TMPRSS11D, PHB2, ZFYVE9, SZRD1, ALG12, STK11, PCDHA3, GNB5, ADORA1, TCF25, HS1BP3, UBE2S, MRPL23, LSM4,
TOX4, B3GNT4, CD151, RPS9, IFNB1, CD82, HSF1, NINJ1

Decreased expression (195):
TSPAN3, POLR2B, MBD1, OGT, PAQR3, AREL1, PSMD12, EOLA1, CDC14A, NEK1, ITGAV, MTM1, CEMIP2, EOLA2, GHR, SNX19, ATG2B, NOAZFP, MAP4K3, VPS13A, GPATCH2L, CBLL1, FMR1, MCCC2, PPM1B,
CMKLR2, PIKFYVE, SH3BP5, CHD1, MECP2, PRPF3, SEC31A, EPRS1, REPS2, SLC12A1, RPS6KA3, GOLGA6A, HERC4, SMC5, C9orf78, CASP6, SLC30A1, PIGG, MED14, NAA35, SGMS1, HGF, ZBTB11, ACAD8, SCN9A,
HNRNPA3P1, TVP23B, HS3ST3A1, SMC1A, GLRX2, FAM13A, GAPVD1, SPAG9, IL2RG, APOOL, RPL23AP32, CUL3, SNX29, ACSL3, RBBP7, PPP4R2, NR2C2, MINDY3, EMP2, LGALS3, WDR48, INTS12, ZKSCAN8, MACO1, UQCRH,
KPNA5, UMOD, EGF, ACSL6, GAD1, IDS, USP6NL, SYNCRIP, UXS1, AGO2, PARM1, KLHL20, RB1CC1, UBE2K, SEL1L, ATG4A, STAT1, ATP7A, VLDLR, ATAD5, HOMER1, PGK1, MERTK, FBLN5, CLIC2,
PAIP1, SMG7, HPGD, ATG16L1, GNRH1, CDK2, SLC16A10, PIGA, HACD2, SMARCA2, CSN3, ZNF471, PPP4R4, MYCT1, PPP6C, ATP6V1C1, SENP7, ANK3, ATXN1, CISD1, HMGN5, COLGALT2, TRAF3IP3, PEX13, SNX29P2,
TPR, MOSPD1, GNE, PSMC2, PUM2, PGM3, JAKMIP2, SAP30L, MAF, HMBOX1, TCIM, CSN2, DEPDC1B, UBE2A, TRIM23, LAGE3, TMEM165, PREPL, YOD1, ADAM12, MMP2, RUNX2, RGS17, GSTA3, DDX5,
OTUD4, RCAN1, CD47, DNAJB14, SLC35F5, ALDH6A1, TOMM70, ITGA9, MBTD1, HBS1L, LPIN1, PSMD10, ADIPOR1, MRFAP1L1, YIPF4, AFF1, AGTPBP1, NMRK1, SRPRA, ROCK2, PRKCQ, SNX16, H2BC21, ECHDC1, SPAST,
CYSLTR1, KDELR2, SCARB2, ACTL8, USP7, BTBD18, PCYT1B, WAPL, ANKRA2, GABRG3, SMAD9, SMIM7, SAR1B, DPYSL2, NOTCH2NLA, ASPHD1, LYPLA1, SECISBP2, CHRNB4, STK17A
